Gene set: CPC019 HA1E 6H-BRD-K99311057-10.0
Species: Homo sapiens
Database: Enrichr library LINCS L1000 Chem Pert
Set type: genes differentially expressed after treatment with a drug or compound
Resource: https://clue.io/

Up-regulated or higher (28):
AAK1, ADCY2, ANK1, ATP1A1, BMP15, C5, CD4, CLDN7, DCUN1D4, DHRS7, DNTTIP2, DR1, ECD, EDA, EMC7, EPS8L1, HDAC6, HTR2C, IL16, ITFG2, MAOB, NOTCH1, PHKB, PPP6R1, PRPF18,
PTK2B, RAP1GAP, UTP25

Down-regulated or lower (15):
ATP6V1C1, MFNG, HMGA2, IFT81, WNT7A, ITIH4, RNH1, AFF1, ASCL1, ZSCAN2, ZSCAN18, PTPRJ, GRIN1, INTS9, DYRK1B
